MGS677 Human vast lat sedentary old v young GSE9103
Homo sapiens, Enrichr library SysMyo Muscle Gene Sets

Study: GSE9103
Set type: genes differentially expressed in disease samples or models against controls
Resource: http://sys-myo.rhcloud.com/

Up-regulated or higher (66):
ADI1, ALDH9A1, AMPD1, ARRDC2, ATP1B4, BANP, BCL6, BNIP3, BTG2, CDC42EP3, CDKN1A, CEBPB, CEBPD, CHCHD7, CNST, DDB1, DDIT4, DPF2, ECHDC3, FBLN5, FOXO3, GABARAPL2, GNPDA1, HMGB2, HMGXB4,
HNRNPA3, HNRNPH3, IDI2, JUN, KLF5, KLF9, KLHL40, LINC-PINT, LOXL4, MAP1LC3B, MAP3K7CL, MBNL1-AS1, MCL1, MED6, MOAP1, MPHOSPH10, MT2A, NFATC1, NFATC2IP, PAM, PDE4DIP, PDK4, PPP1R8, PRDX6, PRMT5,
PRNP, RAB40C, RBFOX1, RPL37, RRAD, SKAP2, SLC35F5, SLC38A2, SLC43A2, SLC7A2, SYNPO2, TENT5C, TSC22D3, USO1, ZBTB16, ZFP36
